Gene list: MGS72 Human vastus lateralis lipid infusion v saline PMID 15598661
Species: Homo sapiens
Database: Enrichr library SysMyo Muscle Gene Sets
Study: PMID:15598661
Set type: genes differentially expressed in disease samples or models against controls
Resource: http://sys-myo.rhcloud.com/

Up-regulated or higher (25):
- BCAT1 (branched chain amino acid transaminase 1)
- C1S (complement C1s)
- COL1A1 (collagen type I alpha 1 chain)
- COL1A2 (collagen type I alpha 2 chain)
- COL3A1 (collagen type III alpha 1 chain)
- COL4A1 (collagen type IV alpha 1 chain)
- COL5A1 (collagen type V alpha 1 chain)
- COL6A1 (collagen type VI alpha 1 chain)
- COL6A3 (collagen type VI alpha 3 chain)
- DAB2 (DAB adaptor protein 2)
- FBN1 (fibrillin 1)
- FN1 (fibronectin 1)
- FSTL1 (follistatin like 1)
- ICA1 (islet cell autoantigen 1)
- IL32 (interleukin 32)
- LGMN (legumain)
- LUM (lumican)
- MMP2 (matrix metallopeptidase 2)
- MYBPH (myosin binding protein H)
- MYH8 (myosin heavy chain 8)
- RPL27A (ribosomal protein L27a)
- RPS11 (ribosomal protein S11)
- THBS4 (thrombospondin 4)
- TRAK1 (trafficking kinesin protein 1)
- VCAN (versican)
